# ADARB1 KD HUVEC HUMAN GSE60217 RNASEQ

Organism: Homo sapiens
Source: Enrichr library TF Perturbations Followed by Expression
Set type: genes differentially expressed after knockdown, knockout, mutation or overexpression of the named gene
Resource: http://www.ncbi.nlm.nih.gov/geo/

Up-regulated or higher (374):
IGF2R, ADGRL4, MT-ND4L, VCP, AP2B1, CXCL8, PDE4B, MPRIP, NUCLEOLIN, IARS1, NRAS, DYNC1LI2, SPOCD1, SLC16A3, BHLHE40, TMED10, ACLY, EIF3C, ABL2, GSTP1, SERBP1, NAV2, SLC7A1, IL33R, GCLM,
YWHAG, COLGALT1, MDN1, API5, ITGAV, PPY, AHNAK2, PLXND1, ASCC3, PTGES3, PTX3, TLN1, MAP1B, CMPK1, UBC, YWHAH, VDAC1, CCT8, CEP170, MLEC, MAN2A1, TPM1, RANBP2, ERO1A, SRPX2,
HSPH1, PKM, HSPD1, ENG, VARS1, CAVIN1, PLXNA2, GNPDA1, YWHAQ, NRCAM, LGALS1, CYCS, ACTN4, TMBIM6, MT-ND4, DDB1, ANKRD1, MGP, TGOLN2, IQGAP1, KLF6, BLTP2, EIF1AX, SERP1, BMPR2,
NAMPT, LYPLA1, NDST1, LDHA, ZRANB2, CALD1, HEATR1, MPZL2, MMP2, TUBA1B, SEC61A1, EPB41L3, HMGA2, MCFD2, LMAN1, RTN4, CDKN1A, ENC1, ARHGEF12, PLOD2, DUSP12, CD276, STAB1, EIF5B, CSRP1,
PVR, XRCC5, UCHL1, VOPP1, EIF4G2, PAICS, PFN2, SPCS3, ACSL3, MAP4, ARHGDIB, ITPR3, GLS2, FTH1, DSTN, COL5A1, YBX3, PHLDB1, TPM3, TENM3, RRM2, PDIA6, TNFSF4, ITPRIP, SSR1,
TXNDC5, MMP10, FKBP1A, TUBB3, PLAUR, ESM1, PSMD1, GCN1, DYNC1H1, GDF15, PAWR, ARPC2, ACTR3, PLPP3, SERPINE1, VPS13C, MMP16, EID1, PERP, CAPN2, SRGN, WDR1, MTPN, RHOC, FN1,
MARCKS, VDAC2, SLC7A2, UHMK1, PALM2AKAP2, MLLT11, GLIPR1, PTBP3, EDN1, FLNA, PFN1, GBE1, CEMIP2, HMGA1, ARF4, CTTN, M6PR, TUBA1C, CCN2, PEA15, TMED2, MAP1LC3B, CKAP4, TNFSF15, TSLIG3A,
TPI1, RRM1, HSP90AA1, TSPAN3, XRCC6, ADAM9, EIF1, AHNAK, HSPA8, CUL4B, STOM, ACTG1, BCAT1, NES, CD59, LAMP2, AKAP12, KPNB1, SEC22B, ACSL4, NCOR2, PRKDC, GJA1, ANKRD50, ATP2A2,
ANXA6, SLC29A1, CLTC, FURIN, ALDOA, ACTR2, NAV1, FZD4, GNS, TJP2, JUN, MTCH1, SLC22A5, MVP, MT-ND2, MT2A, HYAL2, MDM2, RAC2, KPNA4, ARPC5, ANXA5, SEPTIN6, TUBA1A, TFPI2,
CD93, CTSB, PLBD2, SCARB2, VMP1, ACTN1, CS, TCP1, HNRNPAB, CORO1C, SPOCK1, HMOX1, MAGED1, SACS, NOMO2, MMP14, UBE3C, CLIC1, MYO9B, MT-ND5, RHOA, CALR, PLEC, LRRC8A, TUBB2A,
ATP1A1, PSMD2, AZIN1, POLR1G, COL5A2, ANGPTL4, ITGA5, LRPPRC, DST, CCT6A, ARHGDIA, AP2M1, TUBB6, BMP6, SH3BGRL3, FLNB, HSP90AB1, ATP2C1, IRAK1, DDX21, COPA, GOLM1, FAM107B, CFL1, CCT5,
RAN, TPM4, KIF5B, STX12, MAPRE1, S100A10, ABCE1, SEC24A, TFRC, P4HA1, SLC2A3, ST13, RASSF3, CAP1, CALM2, CD55, RECQL, MYH9, RHOB, GNAI2, ARPC1B, IPO7, SSR3, PTGS2, PLS3,
MACF1, VCL, RGS4, LTBP1, PRPF8, ITGA2, RRBP1, CD164, COTL1, PTP4A2, SRP9, JPT1, PGK1, JAG1, CD9, EIF4G1, SYT11, PRDX1, GNAI3, HDLBP, FLNC, SPHK1, F2RL1, CAPZA1, PAPSS2,
RAB7A, JAK1, ANXA1, FSCN1, IPO5, MSN, IGF2BP3, TMEM263, SURF4, CRIM1, PRSS23, TTYH3, HSPA9, GARS1, MORF4L1, TNPO1, TM9SF3, PSMD13, MICAL2, MYL12B, COL4A1, PRKAR1A, S100A11, NOL4L, GALNT1,
MCAM, MYO1E, SGK1, XPO6, INHBA, TMED7, HNRNPA2B1, PPP1CB, S100A6, IDS, MCL1, APLP2, BNIP3, ENO1, DKK1, TMBIM1, ZYX, EIF3B, YWHAB, HEG1, PGAM4, HADHA, UBA1, PRRC2C

Down-regulated or lower (226):
ABLIM1 ACTB ADAM10 ADAMTS18 ADGRF5 ADGRG6 AFF4 ALDH1A1 ANP32A ANPEP ANXA2 APBB2 APLN APP ATP5F1B AXL BGN BMP4 BMX CALCRL CAV1 CAVIN2 CCL2 CCNG1 CD34
CDC42 CDC42BPA CDV3 CGNL1 CHD3 CLDN11 CLDN5 CLEC14A CLIC4 COL18A1 COL8A1 CSNK1A1 CTNNB1 CTNND1 CYFIP1 DAB2 DAZAP2 DDX17 DDX5 DKK3 DNAJB4 DOCK9 ECSCR EEF1A1 EEF1G
EEF2 EFEMP1 EIF4B ELK3 EMP1 EPAS1 ERG F11R F2R FAM124B FGD5 FLRT2 FRMD6 FTL FYTTD1 GANAB GASK1B GHITM GIMAP4 GIMAP8 GNAS GNG12 GTF2I H3-3A HERC2P2
HHIP HLA-A HLA-E HMGN2 HNRNPA1 HNRNPA3 HNRNPC HOMER2 HSP90B1 HSPB1 HSPG2 IFI27 IFI44L IGFBP4 IL6ST ITGA6 ITGB1 JCAD KCTD12 KDR KPNA2 LAMB1 LAMC1 LTBP2 MAGED2
MARCKSL1 MKI67 MMP1 MT-ATP6 MT-CO1 MT-CO3 MT-ND1 MTMR10 MTUS1 MX1 MYH10 MYL6 MYO10 MYOF NFIB NID1 NRP1 NT5E NUAK1 NUDT4 OAZ1 P4HB PABPC1 PCBP2 PCDH1
PDIA3 PDIA4 PDLIM5 PEBP1 PECAM1 PHACTR2 PICALM PLK2 PPIA PPP1R16B PREX2 PTPRB PXDN RACK1 RALB RAP1B RCN1 RGS3 RHOJ RPL10A RPL11 RPL12 RPL13A RPL14 RPL15
RPL17 RPL18 RPL18A RPL19 RPL23 RPL26 RPL27A RPL28 RPL3 RPL32 RPL37 RPL4 RPL41 RPL5 RPL6 RPL7 RPL7A RPLP0 RPLP1 RPS11 RPS15A RPS17 RPS18 RPS19 RPS2
RPS20 RPS23 RPS24 RPS3 RPS3A RPS4X RPS5 RPS6 RPS6KA2 RPS7 RPS8 S1PR1 SDCBP SETD7 SF3B1 SH3BP4 SLC25A6 SPARC SPTAN1 STAT1 STMN1 SULF2 TAOK1 TCF7L2 TFPI
TGFBR2 TGM2 THBS1 TJP1 TM4SF1 TM4SF18 TMEM123 TMSB4X TNFRSF10B TOP2A TP53INP1 TPT1 TSPAN18 TWF1 TXNRD1 UACA UBB UBE2D3 UBE2H UBQLN1 VAMP3 VIM VWF WARS1 WSB1
YWHAZ

Study: GSE60217
